Finasteride_HepG2/C3A
Homo sapiens, Harmonizome dataset Tahoe Therapeutics Tahoe 100M Perturbation Atlas

Finasteride perturbation in HepG2/C3A cell line (Tahoe Therapeutics)

Set type: drug perturbation
Association: gene-drug perturbation associations by differential expression of gene following drug perturbation
Measurement: gene expression by RNA-seq

Increased expression (100):
- SERPINA1 (serpin family A member 1)
- APOB (apolipoprotein B)
- SERPINE1 (serpin family E member 1)
- C3 (complement C3)
- SERPINA3 (serpin family A member 3)
- LRMDA (leucine rich melanocyte differentiation associated)
- FN1 (fibronectin 1)
- GPAM (glycerol-3-phosphate acyltransferase, mitochondrial)
- NKD1 (NKD inhibitor of Wnt signaling pathway 1)
- FNDC3B (fibronectin type III domain containing 3B)
- PLCB1 (phospholipase C beta 1)
- RALGAPA2 (Ral GTPase activating protein catalytic subunit alpha 2)
- ITPR2 (inositol 1,4,5-trisphosphate receptor type 2)
- ITGAV (integrin subunit alpha V)
- DST (dystonin)
- DSPP (dentin sialophosphoprotein)
- GPC6 (glypican 6)
- ABCA1 (ATP binding cassette subfamily A member 1)
- VCL (vinculin)
- LRRTM4 (leucine rich repeat transmembrane neuronal 4)
- LCOR (ligand dependent nuclear receptor corepressor)
- MAP4K4 (mitogen-activated protein kinase kinase kinase kinase 4)
- MAML2 (mastermind like transcriptional coactivator 2)
- ELL2 (elongation factor for RNA polymerase II 2)
- ARHGAP9 (Rho GTPase activating protein 9)
- DOCK4 (dedicator of cytokinesis 4)
- JMJD1C (jumonji domain containing 1C)
- STAT1 (signal transducer and activator of transcription 1)
- ROBO1 (roundabout guidance receptor 1)
- ERRFI1 (ERBB receptor feedback inhibitor 1)
- A2M (alpha-2-macroglobulin)
- MAN1A1 (mannosidase alpha class 1A member 1)
- GPC3 (glypican 3)
- SAMD4A (sterile alpha motif domain containing 4A)
- PSME4 (proteasome activator subunit 4)
- MSI2 (musashi RNA binding protein 2)
- MALT1 (MALT1 paracaspase)
- TRIM26 (tripartite motif containing 26)
- RBM39 (RNA binding motif protein 39)
- KIAA1217 (KIAA1217)
- VPS54 (VPS54 subunit of GARP complex)
- DSCAM (DS cell adhesion molecule)
- CFB (complement factor B)
- SORL1 (sortilin related receptor 1)
- HLF (HLF transcription factor, PAR bZIP family member)
- SVIL (supervillin)
- PTPN12 (protein tyrosine phosphatase non-receptor type 12)
- ACSL4 (acyl-CoA synthetase long chain family member 4)
- AHR (aryl hydrocarbon receptor)
- YAP1 (Yes1 associated transcriptional regulator)
- HS2ST1 (heparan sulfate 2-O-sulfotransferase 1)
- ACTN4 (actinin alpha 4)
- SOX5 (SRY-box transcription factor 5)
- MBNL3 (muscleblind like splicing regulator 3)
- PUM2 (pumilio RNA binding family member 2)
- MRTFA (myocardin related transcription factor A)
- KDM7A (lysine demethylase 7A)
- CAPZB (capping actin protein of muscle Z-line subunit beta)
- ACSS3 (acyl-CoA synthetase short chain family member 3)
- FBF1 (Fas binding factor 1)
- CD46 (CD46 molecule)
- ABCA5 (ATP binding cassette subfamily A member 5)
- ITGB1 (integrin subunit beta 1)
- MDM2 (MDM2 proto-oncogene)
- CDK19 (cyclin dependent kinase 19)
- ACTN1 (actinin alpha 1)
- PTBP2 (polypyrimidine tract binding protein 2)
- TIMP1 (TIMP metallopeptidase inhibitor 1)
- CRLS1 (cardiolipin synthase 1)
- MAPK8 (mitogen-activated protein kinase 8)
- PCBP2 (poly(rC) binding protein 2)
- AFF4 (ALF transcription elongation factor 4)
- PLEKHA1 (pleckstrin homology domain containing A1)
- ROCK2 (Rho associated coiled-coil containing protein kinase 2)
- FARP1 (FERM, ARH/RhoGEF and pleckstrin domain protein 1)
- BCL2L1 (BCL2 like 1)
- ICAM1 (intercellular adhesion molecule 1)
- MYH9 (myosin heavy chain 9)
- ZNF644 (zinc finger protein 644)
- SESTD1 (SEC14 and spectrin domain containing 1)
- DOCK5 (dedicator of cytokinesis 5)
- CORO1C (coronin 1C)
- ACTR3 (actin related protein 3)
- FAT1 (FAT atypical cadherin 1)
- AFDN (afadin, adherens junction formation factor)
- MYO1B (myosin IB)
- TXNRD1 (thioredoxin reductase 1)
- ZFAND3 (zinc finger AN1-type containing 3)
- DDX5 (DEAD-box helicase 5)
- ARHGEF18 (Rho/Rac guanine nucleotide exchange factor 18)
- SPTBN1 (spectrin beta, non-erythrocytic 1)
- TM9SF3 (transmembrane 9 superfamily member 3)
- PPP1R9A (protein phosphatase 1 regulatory subunit 9A)
- SMURF1 (SMAD specific E3 ubiquitin protein ligase 1)
- PHYHIPL (phytanoyl-CoA 2-hydroxylase interacting protein like)
- YME1L1 (YME1 like 1 ATPase)
- DIAPH1 (diaphanous related formin 1)
- WAC (WW domain containing adaptor with coiled-coil)
- FRMD5 (FERM domain containing 5)
- PPARD (peroxisome proliferator activated receptor delta)

Decreased expression (100):
- IGF2 (insulin like growth factor 2)
- AKAP12 (A-kinase anchoring protein 12)
- RPS6 (ribosomal protein S6)
- RPL37A (ribosomal protein L37a)
- RPS8 (ribosomal protein S8)
- MT2A (metallothionein 2A)
- HSP90B1 (heat shock protein 90 beta family member 1)
- FTL (ferritin light chain)
- RPLP1 (ribosomal protein lateral stalk subunit P1)
- TPT1 (tumor protein, translationally-controlled 1)
- RPS19 (ribosomal protein S19)
- RPS12 (ribosomal protein S12)
- CCL20 (C-C motif chemokine ligand 20)
- RPL11 (ribosomal protein L11)
- GAPDH (glyceraldehyde-3-phosphate dehydrogenase)
- RPL9 (ribosomal protein L9)
- HSPA5 (heat shock protein family A (Hsp70) member 5)
- RPL23 (ribosomal protein L23)
- RPS24 (ribosomal protein S24)
- RPL12 (ribosomal protein L12)
- RPS29 (ribosomal protein S29)
- RPS3 (ribosomal protein S3)
- HSP90AA1 (heat shock protein 90 alpha family class A member 1)
- APOA2 (apolipoprotein A2)
- RPL35A (ribosomal protein L35a)
- INTS6 (integrator complex subunit 6)
- RPS27A (ribosomal protein S27a)
- GMDS (GDP-mannose 4,6-dehydratase)
- RPL5 (ribosomal protein L5)
- GK (glycerol kinase)
- RACK1 (receptor for activated C kinase 1)
- RPL31 (ribosomal protein L31)
- RPL34 (ribosomal protein L34)
- NAP1L1 (nucleosome assembly protein 1 like 1)
- RPS14 (ribosomal protein S14)
- PLIN2 (perilipin 2)
- PLOD2 (procollagen-lysine,2-oxoglutarate 5-dioxygenase 2)
- PTMA (prothymosin alpha)
- CP (ceruloplasmin)
- AHSG (alpha 2-HS glycoprotein)
- RPL26 (ribosomal protein L26)
- PDLIM5 (PDZ and LIM domain 5)
- RPL38 (ribosomal protein L38)
- RPLP2 (ribosomal protein lateral stalk subunit P2)
- RPS13 (ribosomal protein S13)
- RPL32 (ribosomal protein L32)
- RPS23 (ribosomal protein S23)
- RPL7A (ribosomal protein L7a)
- RPL19 (ribosomal protein L19)
- ENO1 (enolase 1)
- RPS10 (ribosomal protein S10)
- HMGA1 (high mobility group AT-hook 1)
- RPLP0 (ribosomal protein lateral stalk subunit P0)
- CANX (calnexin)
- ACTG1 (actin gamma 1)
- RPS17 (ribosomal protein S17)
- EHBP1 (EH domain binding protein 1)
- RPS27 (ribosomal protein S27)
- SLC38A1 (solute carrier family 38 member 1)
- ASPH (aspartate beta-hydroxylase)
- BNIP3 (BCL2 interacting protein 3)
- EIF3A (eukaryotic translation initiation factor 3 subunit A)
- RPS11 (ribosomal protein S11)
- RPL13A (ribosomal protein L13a)
- RPL10A (ribosomal protein L10a)
- GNAS (GNAS complex locus)
- RPL17-C18orf32 (RPL17-C18orf32 readthrough)
- NDRG1 (N-myc downstream regulated 1)
- ARL6IP1 (ARL6 interacting reticulophagy regulator 1)
- RPS25 (ribosomal protein S25)
- GBE1 (1,4-alpha-glucan branching enzyme 1)
- TMSB10 (thymosin beta 10)
- FLNB (filamin B)
- HSPD1 (heat shock protein family D (Hsp60) member 1)
- RPS21 (ribosomal protein S21)
- RPL8 (ribosomal protein L8)
- PALLD (palladin, cytoskeletal associated protein)
- EIF1 (eukaryotic translation initiation factor 1)
- APOE (apolipoprotein E)
- WSB1 (WD repeat and SOCS box containing 1)
- RPS16 (ribosomal protein S16)
- MCL1 (MCL1 apoptosis regulator, BCL2 family member)
- DDIT4 (DNA damage inducible transcript 4)
- GCLC (glutamate-cysteine ligase catalytic subunit)
- SCD (stearoyl-CoA desaturase)
- NPR2 (natriuretic peptide receptor 2)
- RPS5 (ribosomal protein S5)
- RPL37 (ribosomal protein L37)
- ARHGAP21 (Rho GTPase activating protein 21)
- RPL28 (ribosomal protein L28)
- RPL27A (ribosomal protein L27a)
- HNRNPU (heterogeneous nuclear ribonucleoprotein U)
- ERN1 (endoplasmic reticulum to nucleus signaling 1)
- RPL14 (ribosomal protein L14)
- FTH1 (ferritin heavy chain 1)
- CALR (calreticulin)
- HM13 (histocompatibility minor 13)
- PTTG1IP (PTTG1 interacting protein)
- MAP1B (microtubule associated protein 1B)
- RPL36A (ribosomal protein L36a)
